Mouse heart 6 months vs 14 months GSE15129 aging:316
Mus musculus, Enrichr library Aging Perturbations from GEO

Study: GSE15129
Set type: genes differentially expressed between older and younger samples
Resource: http://www.ncbi.nlm.nih.gov/geo/

Up-regulated or higher (465):
1200015M12Rik, 1200016E24RIK, 3000002C10Rik, 3930401B19Rik, Ackr3, Aco2, Acot13, Adgrf5, Ak1, Akap12, Akr1a1, Akr1b1, Alas2, Aldh6a1, Aldoa, Apoe, Arhgdia, Asb2, Atp5f1d, Atp5f1e, Atp5mf, Atp5mj, Atp5pb, Atp5pf, Atp5po,
Atp6v0c, Atp6v0d1, Atp6v1f, Atp6v1g1, Aurkaip1, AW112010, AY036118, B2m, Bcam, Bgn, Bnip3, C1qa, C3, Calm1, Calr, Casq2, Cat, Cav1, Cavin2, Cct7, Cd24a, Cd34, Cd52, Cd74, Cd9,
Cdh2, Cebpb, Cfl1, Chchd1, Cisd1, Ckmt2, Clic4, Col4a1, Coq7, Cox14, Cox17, Cox5a, Cox6a1, Cox6a2, Cox7a1, Cox7a2l, Cox8b, Creg1, Crip1, Csde1, Cst3, Ctbp1, Ctnna1, Ctsd, Cyba,
Cygb, Dcaf11, Dctn2, Ddx3x, Dek, Dennd5a, Depp1, Des, Dgat2, Dmpk, Dnaja1, Dnajb9, Dstn, E430024C06RIK, Eci1, Edf1, Eef1a1, Eef1b2, Egln3, Ehd4, Eif3f, Eif4g1, Eif5a, Eno1b, Epas1,
Ephx1, Ero1a, Esam, F13a1, F2r, Fabp4, Fabp5, Fau, Fech, Fhl2, Fkbp1a, Fnta, Ftl1, Gaa, Gbp10, Gbp2, Gbp7, Gcsh, Gdi2, Glrx5, Glul, Cycs, Gm10268, Gm10269, Gm10336,
Gm12191, Gm13363, Gm13430, GM19420, Gm19579, Gm3150, GM3601, Gm5526, Gm6788, Gnai2, Gng5, Gpam, Gpc1, Gpi1, Gpihbp1, Gpx1, Gpx3, Gpx4, Grsf1, Gsn, Gsto1, Gstp1, Gvin1, H2-T23, H2ac23,
H3f5, Hbb-b2, Hexa, Hint1, Hint2, Hk1, Hk2, Hnrnph2, Hnrnpk, Hsp90aa1, Hsp90ab1, Hspa1b, Hspa8, Hspb1, Hspb7, Hsph1, Id1, Ier3, Ifi27l2a, Ifitm2, Ifitm3, Igkv6-23, Igkv8-30, Iglc2, Iglc3,
Iigp1, Inpp5a, Iscu, Itgb1bp2, Itm2b, Bri3, Jph2, Jtb, Lamp1, Lamtor1, Ldha, Ldhb, Lgals1, Lims2, Lmod2, LOC100044627, LOC100503721, LOC100505088, Lpin1, Lrrc58, Ly6a, Ly6c1, Ly6e, Lyz1, Lyz2,
Macrod1, Map1lc3a, Map7d1, Mapkapk2, Mcf2l, Mcl1, Mcrip2, Mdh1, Mfn2, Mgll, Mgp, Micos10, Mid1ip1, Mknk2, Mpc2, Mrfap1, Mrpl12, Mrpl28, Mrpl51, Mrps34, Mt1, Mt2, Mtch1, Mtres1, Myadm,
Myl6, Myl9, Mylk4, Myom1, Myot, Mypn, Naca, Nap1l4, Nckap1, Ndfip1, Ndrg1, Ndrg2, Ndufa1, Ndufa10, Ndufa12, Ndufa2, Ndufa6, Ndufa7, Ndufab1, Ndufb10, Ndufb11, Ndufb2, Ndufb4c, Ndufb5, Ndufb6,
Ndufb7, Ndufc1, Ndufc2, Ndufs2, Ndufs5, Ndufs6, Ndufs7, Ndufv2, Ndufv3, Nek9, Nfe2l1, Nfkbia, Nherf2, Nnt, Nptn, Nudt4, Nudt8, Nutf2, Oaz1, Obscn, Id3, P4hb, Pabpc1, Pah, Paics,
Paip2, Park7, Pcbp1, Pdcd5, Pdhb, Pdk4, Pebp1, Perp, Pfn1, Pgam2, Phb2, Phpt1, Picalm, Pink1, Pkig, Pkm, Plac8, Plin2, Plin3, Pls3, Pltp, Rbp7, Ppargc1a, Ppia, Ppib,
Prdx1, Psma5, Psmb4, Psmb5, Psmc5, Ptgds, Ptges3, Ptma, Ptp4a2, Ptp4a3, Tns1, Pygb, Rab1b, Rab6a, Rabac1, Rack1, Ramp2, Raph1, Rbm38, Retreg1, Rexo2, Rgs5, Rheb, Rhob, Rhobtb1,
Rnf128, Romo1, Rp9, Rpl10, Rpl10a, Rpl13, Rpl13a, Rpl14, Rpl14-ps1, Rpl17-ps10, Rpl17-ps9, Rpl18, Rpl19, Rpl21, Rpl22, Rpl26, Rpl27, Rpl27a, Rpl28, Rpl3, Rpl31-ps12, Rpl31-ps17, Rpl32, Rpl35, Rpl36,
Rpl36a, Rpl37a, Rpl37rt, Rpl38, Rpl39, Rpl3l, Rpl7, Rpl8, Rplp0, Rplp1, Rplp2, Rps10, Rps11, Rps12, Rps13, Rps15, Rps15a, Rps16-ps2, Rps18, Rps18-ps6, Rps20, Rps21, Rps23, Rps24, Rps26,
Rps27a, Rps27l, Rps27rt, Rps28, Rps29, Rps4x, Rps8, Rpsa, S100a11, S100a6, Sdhc, Selenow, Sem1, Serinc3, Serping1, Serpinh1, Sesn1, Sgk1, Shisa5, Shld1, Slc25a20, Slc25a39, Slc2a4, Slc30a9, Smdt1,
Smpd1, Smpx, Snrk, Snrpe, Snx17, Sod2, Sorbs1, Sord, Xdh, Sox18, Sparc, Sparcl1, Sptan1, Srgn, Srl, Srp14, Stat3, Suclg1, Taldo1, Tax1bp3, Tcim, Tent5c, Tesc, Tgm2, Tgtp1, Thbd,
Timp3, Tinagl1, Tle5, Tma7, Tmbim6, Tmem126a, Tmem147, Tmem160, Tmem256, Tmsb10, Tmsb4x, Tomm20, Tomm5, Tomm6, Tpi1, Tpm4, Trim63, Tspan13, Ttll1, Tuba1a, Tuba1b, Tubb5, Txnip, Ubc, Ubl3,
Uqcr11, Uqcrc1, Uqcrc2, Uqcrh, Vcp, Vdac3, Vegfb, Vim, Vwf, Ybx3, Ywhab, Ywhae, Ywhag, Zbtb16

Down-regulated or lower (135):
6720475J19Rik, Acadm, Acat1, Acsl1, Acta1, Actc1, Adprhl1, Ankrd1, Ankrd23, Apoo, Arl6ip5, Art3, Atp2a2, Atp5f1a, Atp5f1b, Atp5f1c, Atp5mc1, Atp5mc2, Atp5mc3, Bsg, Cfl2, Chchd2, Chchd3, Clu, Col3a1,
Cox4i1, Cox5b, Cox6b1, Cox6c, Cox7a2, Cox7c, Crip2, Csrp3, Dars1, Dhrs7c, Dnajb4, Dusp1, Ech1, Echs1, Eif4a2, Eif4e, Eno3, Fabp3, Fth1, Fxyd1, Gapdh, Ghitm, Ghr, Gja1, Gm10335,
Gm16374, Gm4076, Gm8225, Got1, Hadh, Hadhb, Hba-a2, Hbb-b1, Hopx, Hsdl2, Hspb6, Idh2, Idh3a, Immt, Ivns1abp, Laptm4a, Lpl, Lum, Malat1, Manf, Mb, Mdh2, Mela, Mgst3, Mlip,
Mrpl42, Myh6, Myh7, Myl2, Myl3, Myom2, Myoz2, Ndufa13, Ndufs1, Nexn, Nme2, Nppa, Nppb, Nr4a1, Oat, Oaz1-ps, Pam, Pdha1, Pgk1, Pln, Ppp1r14c, Prdx3, Prkar1a, Rab18, Rpl23,
Rpl23a, Rpl4, Rpl6, Rps17, Rps6-ps4, Rsrp1, Sap18b, Sdha, Sdhb, Sdhd, Serinc1, Slc25a11, Slc25a3, Slc25a4, Slmap, Srsf5, Stmp1, Synpo2l, Tcap, Tecrl, Timm17a, Timm23, Tnfrsf12a, Tnnc1, Tnni3,
Tnnt2, Tpt1, Tspan3, Ttn, Txlnb, Ubb-ps, Uba52, Uqcrb, Vdac1, Yipf7
